# AE-56-RB57_1uM

Organism: Homo sapiens
Source: Harmonizome dataset NIBR DRUG-seq U2OS MoA Box Gene Expression Profiles
Set type: drug perturbation
Association: gene-drug perturbation associations by differential expression of gene following drug perturbation
Measurement: gene expression by RNA-seq

Dose=1uM (Novartis)

Increased expression (56):
RPS29 HLA-DRA UQCRQ RPS12 UQCR10 RPS17 RPS21 POLR2L C5orf46 ATP5F1E COX6C RPS27L RPL31 TMSB10 RPS27A FAU RPLP2 HINT1 RPS13 COMMD6 RPL39 CCT4 NDUFS5 RPS23 IFI27L2
RPL27A RPL34 DNAH6 CSE1L HNRNPH1 LAMTOR4 DYNLL1 RPS20 STMN1 UBC S100A10 NPC2 COX6A1 COXFA4 RPS24 PSMB3 UQCR11 NDUFB2 ATP5MF PPA1 RPL32 MORF4L1 SUPT4H1 UQCRFS1 CLEC1B
RPL37 RPL35 CDC42 MT1E CHCHD2 NDUFA2

Decreased expression (25):
- PPDPF (pancreatic progenitor cell differentiation and proliferation factor)
- MYL6 (myosin light chain 6)
- LRRC37B (leucine rich repeat containing 37B)
- PMEPA1 (prostate transmembrane protein, androgen induced 1)
- CDC20 (cell division cycle 20)
- PKM (pyruvate kinase M1/2)
- PPM1G (protein phosphatase, Mg2+/Mn2+ dependent 1G)
- DDX41 (DEAD-box helicase 41)
- HRNR (hornerin)
- ZNF740 (zinc finger protein 740)
- ATP6V0C (ATPase H+ transporting V0 subunit c)
- NME4 (NME/NM23 nucleoside diphosphate kinase 4)
- FOXK2 (forkhead box K2)
- TBC1D25 (TBC1 domain family member 25)
- GPSM1 (G protein signaling modulator 1)
- IMPDH1 (inosine monophosphate dehydrogenase 1)
- NFKBIA (NFKB inhibitor alpha)
- NOP53 (NOP53 ribosome biogenesis factor)
- SRMS (src-related kinase lacking C-terminal regulatory tyrosine and N-terminal myristylation sites)
- PRMT1 (protein arginine methyltransferase 1)
- TOR2A (torsin family 2 member A)
- KLK6 (kallikrein related peptidase 6)
- FBXW2 (F-box and WD repeat domain containing 2)
- NADK (NAD kinase)
- ITGB5 (integrin subunit beta 5)
